Gene set: Meiosis Amphiregulin Lh Mgc-Hdaci GSE139664 1
Species: Mus musculus
Database: Enrichr library RNAseq Automatic GEO Signatures Mouse
Study: GSE139664
Set type: genes differentially expressed between conditions of a GEO RNA-seq study

Up-regulated or higher (250):
Abcc1 Acadvl Acsf2 Acsl4 Adam23 Adamts1 Adgrb2 Adgrl1 Adh1 Adh7 Adipor2 Aifm1 Akap12 Akr1b8 Alas1 Aldh1b1 Angptl4 Ankrd46 Anxa6 Aplp1 Atox1 Atp13a3 Atp1b2 Atp2a3 Atp2b4
Atp6v0b Avpi1 Bax Bex1 Bhlhe40 Blvrb Bnip3 Bri3bp Bsg C1rl Cacng7 Cat Cbr3 Cd109 Cd9 Cdkn1a Cdr2l Celf4 Cgn Chka Chst11 Ckb Clip3 Clstn3 Cntnap1
Creg1 Csdc2 Scp2 Cyb5a Cyb5b Cyb5r3 Cyp2d22 Ddit4 Dhcr7 Dnm1 Dusp1 Dynlt1b Efemp1 Egfl7 Elovl6 Emb Eno1 Eno2 Enpp5 Entpd5 Epb41l1 Ephx1 Errfi1 Esd Ethe1
Fabp3 Fblim1 Fbxo2 Fdx1 Fitm2 Flnc Frmd8 Fth1 Ftl1 G6pdx Gapdh Gask1b Gch1 Gclc Gdf11 Ghdc Gm15280 Gm2a Got1 Gpcpd1 Gprc5c Gramd1b Grhpr Gss Gsta3
Gsta4 Gstp1 Gstt1 Gsr H1f0 H1f2 H2-Ab1 H2-D1 H2-K1 H2-Q10 H6pd Hao2 Heg1 Heph Hexim1 Hk2 Hmgcs1 Hmox1 Hspa12a Hspa1b Hspb1 Hspb8 Htatip2 Hycc1 Icam1
Ier3 Isyna1 Itpk1 Jakmip3 Jph4 Kank3 Kcnab2 Kif1a Lama5 Ldha Lingo3 Lipg Litaf Lmtk3 Lpcat3 Lpl Lsr Ly6e Maoa Mapk13 Mapkapk3 Mat2a Mmd Mrpl33 Mt1
Mt2 Mt3 Psap Nccrp1 Nectin2 Net1 Nherf1 Nit1 Npl Nqo1 Nudt4 Pcna Pcx Pde4a Pfkp Pgd Pgm2 Pgpep1 Pgrmc1 Phospho1 Pik3ap1 Pkm Pld3 Plin5 Plpp3
Plxnd1 Pmm1 Ppp1r14a Prdx1 Prkaca Procr Prr13 Ptges Ptprn Rab3d Rab6b Rasl11b Rbm47 Rdx Reep2 Retreg1 Rhbdf2 Rhob Rims4 Ripk3 Rora RP24-560O24.2 Rtn2 Rundc3a Runx1
Sbsn Scarb1 Scd1 Sec14l1 Sema4g Sema7a Spp1 Sh3bp5 Shisa7 Slc12a8 Slc22a17 Slc23a2 Slc25a12 Slc25a30 Slc25a45 Slc29a1 Slc36a1 Slc45a4 Slc4a3 Slc7a11 Slc8b1 Snhg11 Sord Sqstm1 Srxn1
Ssbp4 Ssc4d St3gal1 Stac2 Star Sult4a1 Susd3 Synm Syt13 Tcirg1 Tesc Tfrc Tkt Tle6 Tnfaip2 Tnip1 Tpi1 Ttyh2 Txn1 Txnrd1 Ugdh Uqcr10 Vegfa Vill Xpr1

Down-regulated or lower (250):
2610008E11Rik, Abl1, Ablim1, Adamts2, Aff2, Ahr, Akap9, Akr1c14, Amotl2, Ank, Ank3, Ankrd50, Ano4, Antxr1, Arhgap29, Arhgef2, Arid2, Armc10, Arxes2, Atp10a, B3glct, B4galt2, Baz2b, Bcat1, Bcl11a,
Bcl7a, Bex4, Bicd1, Bmi1, Bmp2, Bmp3, Bmpr1b, Brd1, Brd8, C77370, Cables1, Cars1, Casp2, Cc2d2a, Ccdc102a, Ccdc9b, Cd24a, Cdc42ep1, Cdc42ep3, Cdh2, Cdk4, Chchd10, Chd3, Clasp2, Clcf1,
Cnppd1, Col11a1, Col12a1, Col5a2, Ctbp1, Ctnna2, Ctxn1, Cul7, Dab2, Ddit4l, Dennd2a, Derl3, Dlg5, Dnah9, Dpysl3, Dsel, Dst, Dyrk1b, Eef2k, Emp1, Emx2, Epc1, Epc2, Esr2, Fam20c,
Fam53a, Fgfrl1, Fhl1, Flna, Foxo1, Foxp1, Fzd8, Gata6, Gem, Ghr, Gja1, Gm8113, Gng5, Gpsm1, Gpx1, Grb14, Gtf2i, Hcfc1, Hdac7, Hey1, Hmgb1, Hmgb2, Hmgb3, Hs6st2, Igf1,
Igfbp5, Irs2, Itsn1, Kansl1l, Kat6b, Kcnk2, Kcnma1, Kctd15, Kdm3b, Kdm4a, Kirrel1, Klhl24, Kmt5b, Lbh, Lrrk1, Lysmd3, Maged1, Map4k5, Ebf3, Marcksl1, Masp1, Maz, Mex3a, Mex3d, Mfap2,
Mlf1, Mmp11, Mmp14, Mmp23, Mvb12b, Myo1b, Myof, Ncoa2, Ncs1, Ndst1, Nectin3, Nexn, Nfia, Ninl, Nr2f2, Nradd, Nrbp1, Nsmaf, Numa1, Obsl1, Parn, Parp8, Patz1, Pck2, Pdcd4,
Pde7b, Pdgfa, Phldb1, Pid1, Pik3ip1, Pik3r1, Plp1, Plxdc2, Plxnc1, Pogk, Poglut3, Ppp1r9a, Prkab2, Pros1, Prrg1, Prss23, Prxl2a, Ptprd, Ptprg, Ptprk, Rasa1, Rasl10a, Rbm3, Rbmx, Rcn1,
Rcbtb1, Rcbtb2, Resf1, Rflnb, Rhobtb1, Rhobtb3, Rnf122, Rnf144a, Robo2, Ror1, Samd10, Sdc2, Selenoh, Selenop, Selenow, Sema3d, Sema5a, Serpinb6b, Sfrp2, Sh3bp4, Sinhcaf, Six5, Slc26a7, Slc4a7, Smad6,
Smarca2, Smarcd1, Smc4, Smo, Snn, Sorbs2, Sox4, Srcap, Srsf6, St3gal5, Stmn1, Tanc1, Tars1, Tax1bp3, Tcaf1, Tceal8, Tcf3, Tcf7l2, Tdrd5, Tead2, Tenm4, Tgfb1i1, Tgif1, Thbs1, Tmed3,
Tmem64, Tmem98, Tmtc2, Tpbg, Trim59, Tshz1, Tspan14, Ttc28, Ubn2, Ubtf, Ulk2, Vgll4, Vldlr, Wdr13, Wnt10b, Zbtb1, Zc3h7b, Zfp219, Zfp358, Zfp362, Zfp36l2, Zfp385b, Zfta, Zranb1, Zyx
